MCF7 TAZEMETOSTAT 1ΜM 24H
Homo sapiens, Enrichr library Sciplex Drug Perturbation Signatures 2025

Set type: genes differentially expressed after treatment with a drug or compound
Resource: https://jaspar.elixir.no/

Up-regulated or higher (498):
ABHD12, ABHD2, ABL2, ABTB2, ACBD3, ACIN1, ACTG1, ADCY9, AFF1, AFF4, AGO2, AGR2, AHCYL1, ALCAM, AMIGO2, ANKRD44, ANKRD50, AOPEP, AP2S1, APBB2, APOD, ARFGEF2, ARFGEF3, ARHGAP26, ARHGDIA,
ARL15, ARSD, ARSG, ASTN2, ATG5, ATOSA, ATP1B1, ATP2B1, ATP2B4, ATP6V1C1, ATRX, ATXN2, ATXN7L1, AVL9, B2M, BACE1, BCAS1, BCAS4, BCKDHB, BRF1, BRWD1, BTBD7, C1QBP, CA12, CADM1,
CADPS2, CALCR, CALM2, CAMK1D, CAMK2D, CBR4, CC2D1A, CCND1, CCNI, CCNY, CCS, CCSER1, CD151, CD47, CDC37, CDH18, CDV3, CENATAC, CEP350, CERS2, CERS6, CERT1, CHST11, CKAP4, CLSTN1,
CLTC, CLYBL, CMBL, CMTM4, COBL, COBLL1, COL4A5, COX5B, COX6A1, COX7A2, CPT1A, CRYBG1, CSAD, CST3, CTNND2, CTSA, CTSD, CYP20A1, DCAF6, DDAH1, DHCR7, DIAPH2, DIP2C, DNASE1, DNM1L,
DNMT3A, DOCK5, DOCK9, DRAM1, DTD1, EDA, EEF1A2, EIF4G3, EIF5B, ELF2, ELF3, ELP4, EMCN, EPB41, EPHA6, ERBB4, ERC1, ERC2, ERGIC1, ERN1, ESD, ESR1, ESYT2, EXT1, F11R,
FBP1, FDPS, FGF12, FGF13, FHIP1A, FMNL2, FOXN3, FOXO3, FOXRED2, FRAS1, FRMD5, FRYL, FTH1, FXYD3, FYCO1, GALNT10, GALNT6, GANAB, GAPDH, GAPVD1, GDE1, GFRA1, GIPC1, GLCE, GMPS,
GNAS, GNS, GOLGA4, GON4L, GPC1, GPC6, GPRC5A, GSTM3, GULP1, H3-3B, H6PD, HERC4, HEXA, HINT1, HIP1, HOMER2, HS3ST3A1, HS6ST3, HSD17B10, HSPB1, HUWE1, IFI6, IFITM3, IMMP2L, IMPDH2,
INPP4A, INSIG1, INTS9, INVS, IPO7, IQGAP1, IRS1, ITGB5, ITPK1, JMJD1C, KAZN, KBTBD2, KDM4B, KDM7A, KEAP1, KIDINS220, KLF12, KLHL13, KMT2C, KRIT1, KRT18, KRT19, KRT8, KTN1, KYNU,
LAMC1, LAMP1, LAPTM4B, LDHA, LGALS12, LGALS3BP, LITAF, LMAN2, LMBR1, LNPEP, LOC112694756, LRP10, LRP1B, LRPAP1, LRRC58, LRRFIP1, LY6E, MACROD2, MALRD1, MAML3, MAN2A1, MARCHF6, MARK2, MAST4, MBOAT7,
MCC, MDGA2, MECOM, MEF2A, METRN, MLEC, MLLT10, MLPH, MMAB, MON2, MORF4L1, MPP2, MROH1, MRPL13, MTFMT, MUC1, MUSK, MXD4, MYCBP2, MYL12B, MYO19, MYO5A, MYO9A, MZT2A, NARS2,
NBEA, NCAM2, NCOA1, NEK8, NEO1, NFIA, NFIB, NHLRC3, NHSL1, NLK, NONO, NOTCH3, NPAS3, NPC2, NPNT, NR3C1, NR6A1, NRG3, NRIP1, NSRP1, NUP153, OS9, OSBPL8, OVOL2, P4HB,
PACS1, PALLD, PAN3, PAPOLA, PAPSS2, PARD3B, PCNX4, PDCD4, PDE4D, PDE8A, PDLIM5, PDZRN3, PGR, PHACTR2, PHC3, PHYKPL, PIK3C2B, PIK3CA, PIP5K1A, PKM, PLCB4, PLCXD3, PLOD2, PLXDC2, PMEPA1,
POTEF, PPDPF, PPFIA1, PPM1D, PPM1L, PPP1R12B, PPP1R7, PPP2R2C, PPP3CA, PPP4C, PREX1, PRICKLE2, PRKAR2A, PRKCA, PRKD2, PRKG1, PROC, PRSS23, PRUNE2, PRXL2A, PSMD4, PSMD6, PSME4, PSMF1, PSPH,
PTK2, PTMS, PTOV1, PTPN13, PTPRF, PTPRG, PUM1, R3HDM2, RAB1A, RAB31, RABEP1, RACK1, RALGAPA1, RALGAPA2, RAPGEF2, RARA, RASGEF1B, RASSF8, RC3H1, RDX, RET, RGS6, RHOD, RHPN2, RNF111,
RNF19A, RPAP2, RPL10A, RPL11, RPL12, RPL13A, RPL14, RPL15, RPL18, RPL19, RPL26, RPL29, RPL30, RPL31, RPL34, RPL35A, RPL37, RPL37A, RPL38, RPL7A, RPLP0, RPLP1, RPS14, RPS15, RPS16,
RPS17, RPS2, RPS21, RPS3, RPS5, RPS6, RPS6KA3, RPS7, RPS8, RRAS2, RRM1, RSL1D1, S100A10, S100A11, SAMD12, SBF2, SCMH1, SEC14L1, SESTD1, SFMBT2, SFTPA2, SGF29, SH3D19, SH3YL1, SHROOM2,
SLC24A3, SLC26A2, SLC29A2, SLC33A1, SLC38A2, SLC44A2, SLC4A7, SLCO3A1, SLF2, SMG1, SNF8, SNRPE, SNTB2, SNX1, SNX27, SPCS3, SPINT2, SPNS1, SPOP, SQSTM1, SRGAP1, SRPK2, SS18L1, STARD10, STRN,
STRN3, STX18, SUCLG2, SUCO, SULF2, SYPL1, TANC2, TBC1D5, TCEAL4, TCF12, TENM3, TGFB1, THADA, THBS1, THEM6, THRB, TIAM1, TJP1, TK1, TM7SF3, TMEM132A, TMEM164, TMEM248, TMEM263, TMEM44,
TMEM64, TMEM65, TMSB10, TMTC2, TMTC3, TNK2, TNPO3, TOM1L2, TOP6BL, TRIM33, TRIO, TRPS1, TRUB2, TSC2, TTC3, UBA52, UBC, UBE3D, UBL3, UBN2, UBTF, USP12, USP32, USP34, USP42,
UST, VAV3, VCP, WWOX, XKR6, XRCC5, XXYLT1, XYLT1, YAP1, YWHAB, YY1AP1, ZBTB4, ZDHHC14, ZDHHC9, ZFP36L2, ZFYVE9, ZHX3, ZNF280D, ZNF33A, ZNF490, ZNF518A, ZNF652, ZP3

Down-regulated or lower (498):
ABCC1 ACTN4 ACTR10 ADAMTS19 ADCY1 ADD1 ADGRG6 AFTPH AGAP1 AK1 AKAP1 AMMECR1 ANKRD11 ANKRD27 ANKRD28 ANLN AP1M2 AP2M1 AP3B1 APPBP2 AREG ARHGAP11B ARID1B ARID4A ARID4B
ARL6IP1 ARMH3 ASAP2 ASCC2 ASH1L ASPM ATAD2 ATL3 ATP2A2 ATP6V1H ATP9A ATXN1 ATXN2L ATXN7 AZIN1 BAZ1A BAZ1B BCAS3 BICDL1 BIRC6 BLVRB BMP7 BRAF BRCA1 BRCA2
BRIP1 BTBD9 BTRC BUB1 C2CD5 CALR CAPZB CARMIL1 CBX4 CCDC170 CCDC83 CCNF CCT3 CD24 CD63 CD9 CDKAL1 CELSR1 CELSR2 CENPF CENPI CENPP CEP128 CEP135 CEP164
CEP192 CEP290 CEP55 CHD3 CHD6 CHD7 CHLSN CKAP5 CLASP1 CLCN7 CLDN4 CMIP CNKSR3 CNOT4 COA1 COPE COX8A CPSF6 CRACDL CRADD CRK CRTC3 CSDE1 CSNK2A2 CSTPP1
CTBP2 CUL3 CUL5 CUX1 CXXC5 DAAM1 DAND5 DBI DCDC2 DCTN5 DDX56 DEK DGKH DHX15 DHX57 DIAPH3 DLC1 DLG1 DNAJB6 DNM2 DSCAM DSPP DTL DTNA DYRK1A
E2F3 ECD ECHDC2 EEIG1 EIF4B EIF4G1 EIPR1 ELOF1 ELOVL6 EMP2 ENO1 ENOSF1 EPB41L5 EPC1 EPC2 EPS15L1 ERBIN ERCC6L2 ERO1A ESCO1 ESRP1 EVL EXD3 EXOC4 EXOC6
EZR FAM120B FARSB FBXL18 FBXO22 FBXW11 FCHO2 FGFR1OP2 FKBP15 FLNB FMN1 FNBP1 FNDC3A FNDC3B FZR1 GAN GAREM1 GATAD2A GCN1 GDI2 GEMIN5 GFOD2 GINM1 GLO1 GLRA3
GLYR1 GNA14 GNAQ GNG5 GNGT1 GOT2 GPBP1 GRB2 GREB1 GRHL2 GSE1 GTF3C2 H2AX HACL2 HDLBP HEATR6 HECTD1 HECW2 HELZ HIBCH HID1 HIF1A HLCS HLTF HMG20A
HMGB1 HMGB2 HNRNPF HNRNPH1 HNRNPLL HNRNPUL1 HSH2D HSP90AA1 HSP90B1 IGF1R IGFBP5 INPP4B INTS2 IQANK1 IRF3 ITCH ITPRID2 JARID2 JPT1 KANSL3 KAT6B KATNBL1 KCMF1 KCNK1 KDELR1
KDELR2 KDM2A KDM2B KDM3A KDM3B KHDRBS1 KHSRP KIAA0319L KIF20B KIF5B KRT80 LAMTOR1 LARGE1 LARP1 LARP4B LASP1 LATS1 LHFPL2 LLGL2 LMX1B LNX2 LRBA LRIF1 LRPPRC LRRC1
LSM14A MACC1 MAD1L1 MAP4K4 MARCHF7 MAVS MB21D2 MBTD1 MDM2 MDM4 MED13L MED14 MED27 MGRN1 MIDEAS MIS18BP1 MKI67 MREG MRPS27 MRTFA MRTFB MTPN MVD MYH9 MYO6
MYOF NASP NCKAP5 NCOA2 NCOA3 NCOR1 NHERF1 NIPBL NMD3 NOP58 NOS1AP NPDC1 NPEPPS NPRL3 NRCAM NSMCE1 NSMCE2 NT5C2 NUP188 NUP210 NUP98 NVL OAS3 OGA OGFR
OLA1 OSBPL10 OST4 PARD6B PARP14 PAWR PCNT PDPR PEBP1 PHACTR4 PIEZO1 PIK3CB PITPNA PKIB PKP4 PLCB1 PLEKHA7 PLSCR1 PNISR POLR2A PPIG PPIP5K2 PPM1G PPM1H PPP1R12A
PPP1R13B PPP2R2A PPP2R5C PPP2R5E PPP3CB PPP4R3A PRKCE PRKCH PRKRIP1 PRR11 PRR12 PRRC2B PSMB1 PSMD5 PSPC1 PTBP3 PTDSS1 PTGES3 PTPN11 PTPRK RAB11FIP1 RAB6A RALGDS RANBP10 RANBP17
RANGAP1 RBBP6 RBM12B RBM15 RBM39 RC3H2 RCOR1 REPS1 RERE RERG RFX7 RHOBTB3 RLF RMND1 RNASE1 RNF24 RPL18A RPL4 RPTOR RREB1 RRP1B RSF1 RTN4 RUNX1 SAMD1
SAPCD2 SCAF11 SCAPER SCARB2 SCD SCLT1 SCYL2 SEC11A SEMA3C SENP6 SENP7 SERINC5 SERPINA3 SET SETD2 SETD5 SETDB1 SFI1 SFPQ SGCG SH3RF1 SHROOM3 SIDT1 SIK3 SIPA1L3
SKA2 SLC25A2 SLC38A1 SLC7A2 SLC9A7 SMAD2 SMARCA4 SMARCC1 SMC1A SMC4 SMURF2 SNRPA SON SOS2 SPAG9 SPTBN1 SREBF1 SRRM1 SRSF4 STAG2 STAT1 STK10 STK24 STRBP STX16
SUPT16H SUSD6 SVIL SYTL2 TAF1 TAF7 TASP1 TBL1XR1 TESK2 TET2 TET3 TFF1 THOC2 THSD4 TJP2 TMCC1 TMEM41B TOB1 TOMM40 TOP1 TOP2B TPM3 TPR TPRN TPT1
TRA2B TRAPPC10 TRAPPC9 TRIM14 TRIM37 TRIP12 TRMT2B TRPM7 TSPAN15 TTC39B TUBD1 TUFM UBE2G1 UBR2 UGGT1 USP33 USP9X VAPB VAV2 VCL VDAC2 VMP1 VSIG10 VTI1A WAPL
WDPCP WDR36 WEE1 WIPI1 WWC1 XBP1 XPC XPO1 YWHAE YWHAZ YY1 ZFHX3 ZMYND8 ZNF217 ZNF292 ZNF609 ZNF680 ZNF721 ZNF791 ZNRF1 ZRANB3 ZSWIM5 ZZEF1
